Silenced gene: CNBP
Species: Homo sapiens
Database: CM4AI KOLF21J CRISPRi Gene Perturbation Atlas, Harmonizome

Up-regulated genes (271):
GPRC5D, SLC26A4, GJB1, NYX, GCSAML, LRRC19, LTB, LRRC72, EXOC3L1, ACVRL1, CHRNB2, ADAMTSL5, SNRNP48, TCP11X2, BTG4, TEX26, HK3, LRRC55, LMOD1, ARHGAP9, TNS4, RTL8A, DMRT2, FGF20, MS4A4E,
DYNAP, LTK, LRRN4CL, MGAM2, GHSR, BCAP31, AVP, WNT8B, FOXJ1, SHISA3, SP6, FMO3, HINFP, PRSS36, GRIA2, N4BP3, BBS7, OR56A3, ENTHD1, EXTL1, GDA, CIMAP1B, PKHD1L1, FECH, LPA,
OR10A4, C2CD4A, EXD3, CATSPER3, SRRT, PCMTD2, INHBC, EXOC1L, FGF17, RBMXL3, CHST11, OC90, GPR37L1, HLTF, AVPR1B, TDRD10, KLF1, AMBN, FRG2C, INHBB, SNRPB, LCN8, REN, DEGS1, CAMK2A,
TUBA3D, MPHOSPH8, COX7B2, OVGP1, IL34, SLC25A45, OR52N2, RPS6KA4, POTEF, OR52E6, TWIST1, PSG11, UGT1A8, PHF24, LAMP3, SNX1, HSF2, SMIM17, ZNF132, TBP, ASMTL, SLC36A3, NOXO1, RP1, FAM171B,
CETP, PNMA6F, TAS2R43, SPMAP1, OR2D3, MIGA2, TMEM229A, ATAD2B, PLEKHH2, ZCCHC12, IGHMBP2, MISP, KLK11, WARS1, RXRG, LRRC63, SNRPF, RNF148, ANXA10, SPATA25, MASP1, MLEC, AJM1, FXYD2, GAD2,
CABYR, MYMK, DMP1, KRT3, ARHGAP22, ANKRD2, APOBEC3A, GNRH2, ADAD1, SMCP, NACA2, APBB1IP, H4C14, SPEM2, GZMK, SBSN, RFPL2, SFTPB, IKZF4, CDH19, SRR, CPSF4L, MYO7B, ALDH1A1, AWAT2,
LCN12, UBE2U, CLEC18B, SLITRK2, ANO4, REEP1, ART4, ACSS1, C19orf67, MAFB, MMP14, VCX3A, ZNF705D, PLSCR5, PEAK3, CFHR5, TMEM156, ITIH6, STPG3, ILK, ARPC3, RRP1, ZPBP, PLEK, C1orf146,
STX11, CLNK, PPP1R14C, USP18, PGR, ANGPTL7, KRT18, MEIOSIN, FHOD1, RPS15, KRABD1, AGPAT2, CLUL1, UTS2B, PLA2G2A, ADAM8, PTPN20, MUSK, KCNV1, GPR151, ISL2, NEUROG3, TAS2R5, SLC6A14, ZNF250,
CFAP100, NRROS, NPHS2, VAV1, THBD, PRRG1, SLBP, CGB7, SIX3, PRDX4, MRLN, MAGEA6, TMPRSS7, PCDH12, LRP3, HPX, KIRREL2, BAG1, TGM6, CAPN9, RPTN, DNALI1, COX4I1, SPAG8, C3orf85,
OLIG1, LIPN, IPO8, R3HDML, TTLL10, ASB12, RBMXL1, CLEC20A, GC, RHOJ, MYEF2, SAT2, H4C15, CRYBB3, RSPH10B, PLET1, FOXA2, DRD5, BMP5, PTPN18, TXNDC17, CREB3L3, FFAR2, MMP19, SHOX,
S1PR3, CALML6, TSPAN6, PSMA8, GCAT, FGF7, NKIRAS1, DCLK3, SSTR3, PRICKLE4, GDNF, KRTAP13-4, TFAP2E, PDCL3, CYP1A1, CCNA1, NWD2, CIB2, TM4SF1, LAMP5, CFLAR
